CB-92-FS28_1uM
Homo sapiens, Harmonizome dataset NIBR DRUG-seq U2OS MoA Box Gene Expression Profiles

Dose=1uM (Novartis)

Set type: drug perturbation
Association: gene-drug perturbation associations by differential expression of gene following drug perturbation
Measurement: gene expression by RNA-seq

Increased expression (26):
APRT RPS29 RPL18A RPL37 ROMO1 FAU RPL32 UBA52 TMSB10 RPS12 RPL37A RPS17 ELOB RPLP2 PSMB3 C5orf46 RPS15 IFI27L2 ATP5F1E RPL39 RPL31 NDUFS4 COX6C RPS27 UQCR10
TMEM109

Decreased expression (3):
PKM, EIF2AK1, ZMPSTE24
